# CRCGN009_HEPG2_24H:K15

Organism: Homo sapiens
Source: Harmonizome dataset Carcinogenome Chemical Perturbation Carcinogenicity Signatures
Set type: small molecule perturbation
Association: gene-small molecule perturbation associations by differential expression of gene following small molecule perturbation
Measurement: gene expression by L1000 assay

alpha-methyldopa sesquihydrate 10.0 um perturbation at 24 h in HEPG2 (Carcinogenome)

Increased expression (33):
PNKP, ABCC5, MLLT11, ANO1, HERC6, E2F2, NUDT9, SFTPB, NUP133, PACSIN3, NOTCH1, PFKL, DHDDS, IKBKE, TRIM13, LPAR2, SKIC8, CCL2, PSMB8, NOL3, PRPF31, NDUFA3, DIPK1A, RPA3, FBXL8,
GATD3, GNA11, GYS1, COPS7A, RUVBL2, DUSP4, PTOV1, EPHB2

Decreased expression (19):
CASP7, TRIB3, ADI1, CSK, HERPUD1, IARS2, PCNA, DSG2, ZMIZ1, OXA1L, ITGB1BP1, TOMM70, CCNB2, SLC7A5, TOR1A, WASHC4, FBXL12, ADGRG6, PLA2G15
